LJP005 MCF10A 3H-TG-101348-1.11
Homo sapiens, Enrichr library LINCS L1000 Chem Pert

Set type: genes differentially expressed after treatment with a drug or compound
Resource: https://clue.io/

Up-regulated or higher (40):
- ACTG2 (actin gamma 2, smooth muscle)
- AGT (angiotensinogen)
- AKR1B10 (aldo-keto reductase family 1 member B10)
- ANXA6 (annexin A6)
- C14orf132 (chromosome 14 open reading frame 132)
- CD52 (CD52 molecule)
- CES1 (carboxylesterase 1)
- CHAC1 (ChaC glutathione specific gamma-glutamylcyclotransferase 1)
- COL2A1 (collagen type II alpha 1 chain)
- CRISPLD2 (cysteine rich secretory protein LCCL domain containing 2)
- CRP (C-reactive protein)
- DDX3Y (DEAD-box helicase 3 Y-linked)
- DEFB1 (defensin beta 1)
- DSP (desmoplakin)
- DYNLT3 (dynein light chain Tctex-type 3)
- EGR1 (early growth response 1)
- HAL (histidine ammonia-lyase)
- HLA-DPA1 (major histocompatibility complex, class II, DP alpha 1)
- ID2 (inhibitor of DNA binding 2)
- KIF2C (kinesin family member 2C)
- KRT23 (keratin 23)
- LAPTM4B (lysosomal protein transmembrane 4 beta)
- MGLL (monoglyceride lipase)
- MYLK (myosin light chain kinase)
- NIBAN1 (niban apoptosis regulator 1)
- NTS (neurotensin)
- PCSK1N (proprotein convertase subtilisin/kexin type 1 inhibitor)
- PERP (p53 apoptosis effector related to PMP22)
- PHGDH (phosphoglycerate dehydrogenase)
- PRAF2 (PRA1 domain family member 2)
- RPS4Y1 (ribosomal protein S4 Y-linked 1)
- RRAGD (Ras related GTP binding D)
- SLC7A11 (solute carrier family 7 member 11)
- SYNM (synemin)
- TFF3 (trefoil factor 3)
- TMSB15A (thymosin beta 15A)
- TOB1 (transducer of ERBB2, 1)
- TSC22D3 (TSC22 domain family member 3)
- XYLT1 (xylosyltransferase 1)
- YBX3 (Y-box binding protein 3)

Down-regulated or lower (39):
- ADRB2 (adrenoceptor beta 2)
- ARHGDIB (Rho GDP dissociation inhibitor beta)
- C6orf62 (chromosome 6 open reading frame 62)
- CCN1 (cellular communication network factor 1)
- CHST2 (carbohydrate sulfotransferase 2)
- CILP (cartilage intermediate layer protein)
- CLDN8 (claudin 8)
- CNN3 (calponin 3)
- CTSC (cathepsin C)
- CXCL10 (C-X-C motif chemokine ligand 10)
- CXCL11 (C-X-C motif chemokine ligand 11)
- CXCL14 (C-X-C motif chemokine ligand 14)
- DNAJC12 (DnaJ heat shock protein family (Hsp40) member C12)
- DOCK4 (dedicator of cytokinesis 4)
- EPCAM (epithelial cell adhesion molecule)
- GATA3 (GATA binding protein 3)
- GBP1 (guanylate binding protein 1)
- IFI44 (interferon induced protein 44)
- IL13RA1 (interleukin 13 receptor subunit alpha 1)
- KCTD12 (potassium channel tetramerization domain containing 12)
- LAMB1 (laminin subunit beta 1)
- LTF (lactotransferrin)
- MAFB (MAF bZIP transcription factor B)
- MT1E (metallothionein 1E)
- MT1F (metallothionein 1F)
- PDGFRL (platelet derived growth factor receptor like)
- PEX11A (peroxisomal biogenesis factor 11 alpha)
- PLAU (plasminogen activator, urokinase)
- PRKCH (protein kinase C eta)
- PTGER4 (prostaglandin E receptor 4)
- RGS5 (regulator of G protein signaling 5)
- RPL31 (ribosomal protein L31)
- SPAG4 (sperm associated antigen 4)
- STEAP1 (STEAP family member 1)
- TBX2 (T-box transcription factor 2)
- TGFBR2 (transforming growth factor beta receptor 2)
- THBS1 (thrombospondin 1)
- TNFSF10 (TNF superfamily member 10)
- ZDHHC6 (zDHHC palmitoyltransferase 6)
